Filgotinib_NCI-H1792
Homo sapiens, Harmonizome dataset Tahoe Therapeutics Tahoe 100M Perturbation Atlas

Filgotinib perturbation in NCI-H1792 cell line (Tahoe Therapeutics)

Set type: drug perturbation
Association: gene-drug perturbation associations by differential expression of gene following drug perturbation
Measurement: gene expression by RNA-seq

Increased expression (100):
- CD44 (CD44 molecule (IN blood group))
- MAP4K4 (mitogen-activated protein kinase kinase kinase kinase 4)
- CD55 (CD55 molecule (Cromer blood group))
- RAD51B (RAD51 paralog B)
- DCBLD2 (discoidin, CUB and LCCL domain containing 2)
- FNDC3B (fibronectin type III domain containing 3B)
- HMGA2 (high mobility group AT-hook 2)
- VCL (vinculin)
- DSCAM (DS cell adhesion molecule)
- PRELID2 (PRELI domain containing 2)
- KCNMA1 (potassium calcium-activated channel subfamily M alpha 1)
- IMMP2L (inner mitochondrial membrane peptidase subunit 2)
- PSD3 (pleckstrin and Sec7 domain containing 3)
- ASPH (aspartate beta-hydroxylase)
- NTN4 (netrin 4)
- NHS (NHS actin remodeling regulator)
- DST (dystonin)
- PDLIM5 (PDZ and LIM domain 5)
- LRMDA (leucine rich melanocyte differentiation associated)
- WWTR1 (WW domain containing transcription regulator 1)
- INPP4B (inositol polyphosphate-4-phosphatase type II B)
- MYC (MYC proto-oncogene, bHLH transcription factor)
- TBC1D8 (TBC1 domain family member 8)
- MCL1 (MCL1 apoptosis regulator, BCL2 family member)
- GRIK5 (glutamate ionotropic receptor kainate type subunit 5)
- MAP1B (microtubule associated protein 1B)
- MAML2 (mastermind like transcriptional coactivator 2)
- MYH9 (myosin heavy chain 9)
- TFPI (tissue factor pathway inhibitor)
- ADD3 (adducin 3)
- SEMA3A (semaphorin 3A)
- GPRC5A (G protein-coupled receptor class C group 5 member A)
- GLCCI1 (glucocorticoid induced 1)
- KSR1 (kinase suppressor of ras 1)
- PTPRK (protein tyrosine phosphatase receptor type K)
- VMP1 (vacuole membrane protein 1)
- PHLDA1 (pleckstrin homology like domain family A member 1)
- NR3C1 (nuclear receptor subfamily 3 group C member 1)
- FN1 (fibronectin 1)
- FAM107B (family with sequence similarity 107 member B)
- SVIL (supervillin)
- JMJD1C (jumonji domain containing 1C)
- ARHGAP42 (Rho GTPase activating protein 42)
- GPC6 (glypican 6)
- ITGB1 (integrin subunit beta 1)
- AKAP9 (A-kinase anchoring protein 9)
- ERN1 (endoplasmic reticulum to nucleus signaling 1)
- MYO10 (myosin X)
- ACTN4 (actinin alpha 4)
- HERC4 (HECT and RLD domain containing E3 ubiquitin protein ligase 4)
- ERRFI1 (ERBB receptor feedback inhibitor 1)
- KCNQ5 (potassium voltage-gated channel subfamily Q member 5)
- GLS2 (glutaminase 2)
- ARHGAP26 (Rho GTPase activating protein 26)
- PTPRB (protein tyrosine phosphatase receptor type B)
- TBC1D5 (TBC1 domain family member 5)
- WLS (Wnt ligand secretion mediator)
- HIVEP3 (HIVEP zinc finger 3)
- PHF3 (PHD finger protein 3)
- HEG1 (heart development protein with EGF like domains 1)
- SYNJ2 (synaptojanin 2)
- MAML3 (mastermind like transcriptional coactivator 3)
- METTL15 (methyltransferase 15, mitochondrial 12S rRNA N4-cytidine)
- ATXN1 (ataxin 1)
- BRIP1 (BRCA1 interacting DNA helicase 1)
- EGFR (epidermal growth factor receptor)
- ZNF804A (zinc finger protein 804A)
- CAB39 (calcium binding protein 39)
- EPS8 (EGFR pathway substrate 8, signaling adaptor)
- EPHA4 (EPH receptor A4)
- STK38L (serine/threonine kinase 38 like)
- PTPN14 (protein tyrosine phosphatase non-receptor type 14)
- TRIO (trio Rho guanine nucleotide exchange factor)
- HNRNPA2B1 (heterogeneous nuclear ribonucleoprotein A2/B1)
- MYOF (myoferlin)
- GALNT1 (polypeptide N-acetylgalactosaminyltransferase 1)
- HUWE1 (HECT, UBA and WWE domain containing E3 ubiquitin protein ligase 1)
- PPFIBP1 (PPFIB scaffold protein 1)
- SPRED2 (sprouty related EVH1 domain containing 2)
- UTRN (utrophin)
- AHNAK (AHNAK nucleoprotein)
- GRAMD1B (GRAM domain containing 1B)
- MSN (moesin)
- RBMS3 (RNA binding motif single stranded interacting protein 3)
- GLIPR1 (GLI pathogenesis related 1)
- SMYD3 (SET and MYND domain containing 3)
- HDAC9 (histone deacetylase 9)
- SPRED1 (sprouty related EVH1 domain containing 1)
- CFLAR (CASP8 and FADD like apoptosis regulator)
- ATXN10 (ataxin 10)
- HIVEP2 (HIVEP zinc finger 2)
- UACA (uveal autoantigen with coiled-coil domains and ankyrin repeats)
- MEIS1 (Meis homeobox 1)
- FRMD5 (FERM domain containing 5)
- IL6ST (interleukin 6 cytokine family signal transducer)
- CAPRIN2 (caprin family member 2)
- MBD5 (methyl-CpG binding domain protein 5)
- LIMCH1 (LIM and calponin homology domains 1)
- THBS1 (thrombospondin 1)
- SLC20A1 (solute carrier family 20 member 1)

Decreased expression (100):
TMSB10, GAPDH, VIM, FTL, IGFBP3, HSPA5, BASP1, SERPINE1, RPLP1, RPS19, PTMA, KDM2A, MT2A, B2M, RICTOR, LOX, EIF1, ABCA1, MTSS1, DPYD, CXCL8, TFPI2, COXFA4L3, RPL36, SCD,
RPL35A, ITPR1, CAMK1D, RPS21, PTK2, PTPN12, RBPJ, ERO1A, RPL31, TIMP1, PNPT1, WSB1, SRGAP1, AKAP12, STC1, KDM3A, ZMYND8, RPLP2, HSP90B1, S100A6, DNAJC1, IFI44L, PARP14, IFI6, USP34,
RPS29, RPL23, NUMB, FTH1, SP100, RPL34, RIOK3, RPS6, CLMP, PTGS2, RPL28, NFAT5, RPS8, RPL37A, BHLHE40, APBB2, STAT1, RPS27, RPL32, LGALS1, HLA-B, HNRNPU, RPS13, RPS12, MARCKS,
NPEPPS, NAP1L1, S100A10, SOD2, LRRFIP1, VRK2, PITPNC1, RPL12, ZEB2, FAM20C, RPL11, SAMD9, USP3, MX2, CTNNBL1, DNER, WDR45B, RAB1A, BMPR2, MAP2K1, AGAP1, BMERB1, EIF2AK2, PARD3, S100A9
